# HCN3 knockdown 96h HT29

Organism: Homo sapiens
Source: Enrichr library L1000 Kinase and GPCR Perturbations
Set type: genes differentially expressed after knockdown, knockout, mutation or overexpression of the named gene
Resource: https://clue.io/

Up-regulated or higher (300):
IFNA1, HEMK2, COL17A1, CBLC, RABIF, P2RY10, PRDM13, NFE2L1, SH2D3C, FABP7, KRTAP1-1, SLC12A5, PSMA1, PACRG, TRIM31, RNF31, ERBB3, SRPRA, ELOC, AGO4, RPUSD2, CYP17A1, WDR59, MADCAM1, BET1L,
TNFRSF9, SH3TC2, PIPOX, CYBC1, DYNLL1, FCGRT, TESPA1, GPATCH8, FAF1, PRPF40A, NEUROD2, PYHIN1, MASP2, KLHL3, RPL10A, H6PD, PCDHB17P, GPATCH3, STEAP1B, FGF22, DNMT3B, ALOX15, POU6F2, FOXD2, MMP24,
BTBD18, TCTN1, KLK13, GML, CHCHD2, PECR, PLP2, ERAP1, DPF1, P2RY4, STX2, USP22, ABI2, RAB26, PRKCQ, PPP6R1, OR7E19P, SECISBP2L, TUBA1B, UBA5, ADORA3, AVEN, RIN3, CELP, ETNPPL,
GSTM2, ZNF335, ANGEL1, KCNA1, CASP9, VN1R1, IL33R, PLEKHS1, SPHK2, SLC19A4P, VPS16, FASTK, TMT1A, SSR4, TAAR5, RNF17, DNAI2, CLMN, TUBA1C, GDI2, ZNF814, CTAGE11P, NENF, RPS15, NDUFA9,
MMP27, HRG, PIN4, TNFRSF10D, TACR3, PPM1G, NLRP3, HTR3B, TIMM23, CPQ, DCAF13, NDUFV1, RPL6, CD37, EXTL1, TMEM231, A4GNT, RAB35, F9, ARAP1, IL3, MPZL2, NARF, BCAP31, MFNG,
TMEM14B, PLAC4, YBX3, TMEM74B, OR51E2, HYAL4, HCFC2, AGBL2, COMMD4, MYO6, PCDHB8, CD40LG, PACS2, PILRA, BAX, TP53AIP1, SEMA4F, POU3F2, SATB2, ELL2, FAM3A, EIF4EBP1, TCP10L, GAPDH, ARHGEF15,
PTPN14, NDUFB6, TSPY1, KIZ, NAP1L2, BTRC, MBL1P, ATP9A, SLC1A4, KLRD1, DNAH9, SEC31A, TRAF2, RPGRIP1, ZNF574, RBM25, GPR65, BEST1, HLCS, GNA13, MX1, DGCR11, KIR2DL2, FGF20, RPL26,
TAF5, BMP8A, SMARCD1, TIMM17A, NR6A1, E2F2, UBAP2L, MAT2A, MRPL28, IL21R, MITF, KCNA2, SCN10A, PDYN, MGAT5, ASGR2, FKSG49, ITGAM, REM1, APBA3, SIK2, KAT7, BTNL2, RRAGD, XAB2,
KRT38, HLA-C, HPS6, LCAT, CALCB, MATK, HEXA-AS1, STOML2, EIF2S2, MIS18BP1, RDH16, BRINP2, ADAMTS12, CCDC7, LTBP2, CHRNA6, ELOA, PRKD2, ZNF408, NPAP1, KLRC4, IFNA7, NF1, RPS29, TBC1D2B,
ATAD5, AP5S1, NCF4, CD3G, GNAI2, JMJD1C, MAK, PMVK, C9, GNAT2, ACOT11, RAB4B, CD3E, FLNB, ELAC1, SSTR4, NDUFAF7, FRMPD4, CRY2, ACTG1, TBK1, CSNK2A2, ITIH1, ATP5MC2, GPR176,
C2orf42, DCLK2, RGS6, SLC6A7, HOXB2, TEX15, ATP6V1B2, HTT, GKN1, TRHR, KIAA0040, FAAP24, EMID1, POLR2J4, DDX60, C8A, LMTK2, RPL7, SMC3, WNT11, SORBS3, CBLB, DHDDS, DEDD, DNAJC16,
NUMB, ZXDB, PHF8, ZSCAN32, TMEM8B, C11orf16, PAIP2B, RAPGEF2, SERPINF2, MIR22HG, CD302, SETDB1, DHX58, KANSL3, SUMO2, ADARB2, ARHGEF12, TRIM58, LOC339290, TNN, TF, CPEB3, SIM2, PNN, RPGR

Down-regulated or lower (300):
ORC4, PIWIL2, ATXN7L1, FMO4, TRMT61A, PTPN21, PHF3, NT5DC2, KCNJ6, OXCT2, IGHMBP2, FLJ11292, CSRNP3, EXOG, IL25, SLC5A2, NPY6RP, ADAMTS7, ORMDL2, ACTR3B, SPRY4, TRADD, PRAMEF11, CTRL, COX7A2L,
STOML1, IFNA10, LOC441601, S1PR2, NEFL, CDK5R2, GSTM4, SPTBN4, ARR3, CCDC106, ARHGEF38, VPS13A, ANKRD27, OR7E14P, LAMC2, AGMAT, SNX2, HTR2C, CGGBP1, TLX2, RNF2, B3GAT3, SPATS2, LRRN2, GTF3C2,
ESR1, SLC7A9, RFPL2, HS3ST3B1, SHANK2, LFNG, TUT1, PRAMEF12, PSMB2, DSTNP2, THRA, SLC30A5, BLCAP, GAN, PPP1CB, SCIN, UBXN4, JPH2, SLC4A1AP, GPR52, NEUROD4, KCNQ4, MOS, KCNA10, ZNF529,
PRRG3, NECAB3, DNAJC4, VPS13D, DOCK5, GABRG3, SNCG, BAAT, PTPRS, STK11, CERS6, ACVR2A, SPIN1, RNF185, PLPPR3, ENPEP, FUT5, PLS1, VPS53, SIGIRR, CDH17, BCAN, CTDP1, PSORS1C1, TMEM50A,
CRHR2, HOXA6, HNRNPK, TUB, FSTL4, ATP1B3, GBA3, EPO, IL1A, CHPF, PNMA3, LAMC3, SPDEF, BOK, OTUD3, PFDN1, TGM4, PAQR5, SSX2IP, PVT1, BFSP2, ARRB1, C3orf36, PPP2CA, CORO1C,
SLC9A7, ADM2, AFF4, CHRND, B4GALT2, NECAP1, HCN2, GNPDA1, FXYD7, SLC33A1, SIGLEC7, TARBP2, GLP1R, NPAS1, ATP2B3, USO1, MRPS31, AMT, AHCY, LOC100129361, GLYAT, BTN1A1, DNAAF5, RHBDD3, TNFRSF21,
PCDHB1, LMAN1L, NAALADL1, ANKRD17, CEBPE, RSU1, MDFI, LUZP2, TASOR2, ROPN1B, KCNC4, SETD3, IL4, OTOF, HTR1D, ATXN8OS, SAFB, CFL1, HLA-DRB6, S100A1, KCTD2, NCR2, CDX4, TBX6, EP300,
PRPF39, GBX1, ATXN1, POU3F1, TEX28, GLB1L, SCAND2P, PART1, FOS, MED31, FOXN3, MRS2, SLC75A1, PFKFB2, FSCN3, BCL9, NOTCH3, SUN2, MEGF8, STMN3, AP3D1, SDHB, PRKCG, CDC42EP2, PSD,
INO80B, VSIG10, OPRM1, POP7, SIM1, CNOT9, MNT, CIC, CDC14A, GTPBP10, ZDHHC17, NUFIP1, ICMT, ZNF770, INS, MAGEL2, TSKS, GSTCD, SGCA, GSTT2, ADGRD2, MRPL40, TLK1, IGFBP2, PEX13,
MED13, SULT1A2, KCNJ3, LBR, PLEKHG3, RPP38, ATF5, CASR, BICRAL, TRPM2, HR, RAB31, NOL12, PBOV1, COX10, CRTC1, EIF4G3, HPSE2, TRIOBP, FAM76A, COQ6, PRIM2, MPHOSPH10, ANTXR1, GPR135,
ZNF124, SEMG1, OR2F1, LSM14B, SLC5A6, DRG2, PRDM11, ITFG1, SDF4, SPTLC3, RDH8, NPY4R, PDZD7, PDLIM4, NBR2, ATP1B1, CYP2R1, POU2F2, PTGER1, H4C13, CDC123, USP32, FXR2, TOPBP1, NRP1,
ERBB2, CNTNAP1, MLLT10, GNA11, ASB1, CCDC25, RPS12, ANXA2, RGS7, HOMER2, TMEM242, KCNG1, SLC35A1, SLC27A6, PAGR1, SNX15, KIR3DX1, PCDHB11, PTPRM, KPNA6, TCERG1, MSH4, RAB22A, SLC9D1, DNAJC1
